Organism: Mus musculus
Source: Enrichr library RNAseq Automatic GEO Signatures Mouse
Set type: genes differentially expressed between conditions of a GEO RNA-seq study

Up-regulated or higher (250):
Prom1, Ch25h, Ighv1-62-2, Anxa10, Pea15a, Stra6, Flna, Slc44a5, Robo4, Col5a2, Trf, Fndc3b, Bgn, Dmpk, Muc6, Bpifb1, Igkv6-17, Reep5, Shisa4, Gata2, Smox, Eva1b, Cald1, P2ry14, Gpr153,
Cela1, Hgf, Igfbp5, Ckap4, Podxl, Hspb1, Igkv4-57, Npnt, Ggh, Tagln, Loxl2, Mboat1, Glp2r, Vim, Lrg1, Ighv10-1, Igha, Elk3, Flnc, Fetub, Plk2, Rhoj, Fkbp9, Nkd1, Stc1,
Col6a2, Itga5, Actg2, Nkx2-3, Igkv4-74, Ror1, Adgrg3, Dcn, Il6, Sema3f, Lipf, Phldb2, Tal1, Sparc, Vtcn1, Zcchc24, Wfdc18, Atg9b, Unc13c, Cd9, Prox1, Slpi, Tmprss11e, Jchain, Tie1,
Lpcat4, Pxdn, Ednrb, Tspan4, Adamdec1, Igf1, Msrb3, Fn1, Galnt18, Igfbp4, Macroh2a2, Dennd5a, Bpifb5, Dact3, Cmtm3, Serping1, Robo2, Axl, Vwf, Timp1, Ighv1-63, Igkv3-10, Arhgef17, Tnc, St6galnac6,
Igfbp7, Acta2, Adamtsl3, Pcdhgb1, Chit1, Kirrel1, Il1b, Ifitm2, Selenon, Cd177, Ighj4, Scn1b, Antxr1, Fam13c, Mmp8, Ptn, Sparcl1, Cxcl14, Pdlim7, Bcam, Basp1, Anxa3, Cfh, Adgrf5, Ltbp4,
Myof, Cnn1, Scn5a, Krt6a, Anxa8, Lix1l, Mmp13, Dpysl3, P3h1, Igkj1, Cfi, Ptgir, Foxf1, Arl4c, Etv5, Vill, Col9a3, Afap1, Wnt5a, Twsg1, Itih3, Col12a1, Itih6, Anxa1, Emcn,
Adgrl2, S100a6, Adgrl4, Nid1, Cers3, Col6a4, Nfe2l3, Ecscr, Flt4, Gpc1, Atp1a2, Sncg, Armcx6, Mmp2, Selp, Zfp521, Myh11, Aldh1a2, Ccl2, Sspn, Cavin2, Angptl2, Pdgfra, Clu, Gm28035,
Phlda3, Fbn1, Tgfbr2, Snn, Insyn1, Prr16, Pla2g2f, Chrdl1, Ighj3, Fkbp10, Col3a1, Cav2, Ctse, Pf4, Nr4a1, Prg2, Bmper, Cacng7, Tcf21, Krt7, D630003M21Rik, Csgalnact1, Col4a2, Capn2, Wif1,
Ccdc3, Gbx2, Lrrc32, Mmp10, Chst11, Ass1, Ighv13-2, Fermt2, Abcc4, Prkd1, Lamb1, Olfml2b, Nfatc4, Ly6e, Timp3, Sptssb, Dchs1, Fgf3, Gkn3, Fxyd3, Ttc9, Pla1a, Evc2, S100a16, Lepr,
Igkc, Mfap4, Hey1, Des, Col6a1, Slc38a4, Tns1, Serpina3n, Hand2, Gm4294, Serpine1, Avil, Hhex, Wnt10a, Pecam1, Krt23, Mmrn1, Lpcat2, Thbs1, Bhlhe22, Bmp4, Inhba, C4b, Il1r1, Tesc

Down-regulated or lower (250):
2900026A02Rik, Abcc2, Abcg5, Abhd18, Abr, Acaa1a, Acadm, Ace, Ace2, Aco1, Acot12, Acot4, Acy3, Agpat3, Akr1c14, Aldh16a1, Aldh9a1, Als2, Amn, Ank3, Ano6, Anpep, Aqp11, Arhgap18, Aspa,
Atp1a1, Atp1b1, B4galnt1, B4galt5, Btnl4, C1qtnf12, Ca4, Castor2, Cdh17, Cdip1, Ces2a, Ces2e, Ces2g, Chchd7, Chpt1, Clca1, Clec2e, Cndp2, Coro7, Cracd, Crip1, Cs, Cubn, Cyp2u1, Cyp4f13,
Cyp4v3, Dab1, Ddhd2, Dio1, Dlg3, Dnase1, Dnm1, Dnpep, Dop1b, Dpep1, Dpp4, Eepd1, Enpep, Enpp7, Hlf, Epb41l3, Epha1, Erlin1, Ezr, Faah, Fabp2, Fam169b, Fam234a, Fbln1, Fbp2,
Fbxo25, Flacc1, Fmo4, Gal3st2, Gdpd2, Gimd1, Gk, GM10794, Gm14539, Gm15368, Gm17131, Gm17132, Gm43540, Gna11, Gng12, Got1, Gpr160, Gramd1b, Grip2, Guca2b, Gucd1, Gucy2c, H2-T11-ps, H2-T23, H2-T25,
H2-T5, H2-T7, Hadh, Hadhb, Hagh, Hectd3, Hectd4, Hipk2, Il15, Kalrn, Kcnj13, Kcnk5, Klc4, L2hgdh, Lap3, Lipe, Lnx1, Lrba, Lta4h, Maf, Man1a, Me2, Mertk, Mgam, Mical2,
Mlxipl, Mob3c, Mocs2, Mroh7, Msra, Mtmr4, Myh14, Myo15b, Myo1a, Myo7b, Naip5, Naip6, Net1, Neurl3, Nherf1, Npc1l1, Nr3c2, Numb, Oas1e, Optn, Osbpl3, Osgin1, Pacsin2, Parp12, Pcsk5,
Pdk2, Pgrmc1, Pheta1, Phlpp2, Pipox, Pla2g12b, Plekhg6, Plgrkt, Plpp1, Pls1, Podn, Ppargc1a, Ppp2r5d, Prkcz, Prkg2, Prxl2a, Ptprh, Rab11fip3, Rab37, Rb1, Reg3a, Rhebl1, Rigi, Rnf128, Rpl38-ps2,
Scin, Sec31a, Sema6a, Sgpl1, Siral2, Slc12a7, Slc13a2, Slc15a1, Slc16a10, Slc16a5, Slc22a4, Slc23a1, Slc25a37, Slc25a5, Slc26a3, Slc27a2, Slc27a4, Slc2a5, Slc2a9, Slc34a3, Slc36a1, Slc37a4, Slc3a1, Slc3a2, Slc43a2,
Slc46a3, Slc51a, Slc5a1, Slc5a12, Slc6a4, Slc7a8, Soat2, Sord, Sox6, Spink1, St3gal4, Sucla2, Susd2, Sytl3, Tap1, Tap2, Tbc1d24, Tcn2, Tesk2, Tfg, Tmbim6, Tmem120a, Tmem144, Tmem236, Tmem86a,
Tmem86b, Tpcn1, Tsku, Tspan3, Txndc17, Ube4b, Ugt1a1, Ugt2b34, Ugt2b35, Unc93a, Unc93a2, Ush1c, Usp12, Usp2, Usp37, Vav2, Vdr, Vnn1, Vwa1, Xpnpep1, Zc3h12d, Zfyve21, Zg16, Zswim5, Zzef1

Gene set: Rad21 Crypts Min Adenomas GSE59283 1
Study: GSE59283
